BRD-K35531059_-666_MCF7_6.0_h_10.0_um
Homo sapiens, Harmonizome dataset LINCS L1000 CMAP Signatures of Differentially Expressed Genes for Small Molecules

Set type: small molecule perturbation
Association: gene-small molecule associations by differential expression of gene following small molecule perturbation
Measurement: gene expression by L1000 assay

Increased expression (59):
1060P11.3, AGR2, APOD, BNIP3L, CAMK2N1, CCNG2, CLU, CPD, CST3, CTTN, DEPTOR, DHRS2, DLK1, DNAJC12, EFNA1, ELF1, ENPP1, EXT1, FOXO4, GAA, GATM, GOLPH3L, GPX3, H1-0, H1-2,
H2AC25, H2AC6, H2BC5, H3C10, HBP1, HES1, KDM3A, KLHDC2, KLHL24, MANSC1, MBTPS1, MINDY1, OXR1, PBX1, PIK3IP1, PIP, PLIN2, PNRC1, RHOB, RNF167, SCGB2A2, SELENOP, SERPINA3, SMAD3, SORL1,
SOX9, TFPI, TMT1A, TNFSF10, TRPS1, TXNIP, VAV3, VCAM1, VIM

Decreased expression (24):
BTG3, CCN3, DDX21, DNAJC2, FPGS, FUT4, GPNMB, HBEGF, KCTD5, KLF4, LUM, MFAP5, MSLN, MUC4, MYO1B, NR4A2, ODC1, PLN, PODXL, POSTN, RPP38, RRS1, SPRR3, TLR4
